# Genes Changed In The Liver Of zQ175 Neo- Mice Vs WT GSE123657

Organism: Homo sapiens
Source: Enrichr library HDSigDB Human 2021
Set type: gene signatures collected for Huntington's disease research
Resource: https://www.hdinhd.org/

Genes (172):
ABHD1, ABITRAM, ACAA1, ADAMTSL2, AGAP3, AGPAT2, AHR, AKAP8L, ALAS1, ANKRD46, ARHGAP24, ASAP2, ATP5F1B, ATRAID, ATXN7L1, AUH, BHLHE40, BHLHE41, BLCAP, BNIP3, CAPRIN1, CD164, CHCHD3, CIART, CLDN1,
CLK4, CLPX, COQ10B, CRY2, CX3CR1, CYP2A13, CYP2A6, CYP2A7, CYP4F11, CYP4F12, CYP4F2, CYP4F3, DAZAP1, DBP, DDX24, DEDD2, DEXI, DGKD, DNMT3B, DR1, DTX4, DUSP2, DYRK1B, EGLN2, FRZB,
G3BP2, GEMIN5, GRB7, GRK5, GYS2, HDHD3, HNRNPK, HSD3B7, HTT, IFT81, IL4R, IMP3, INSIG2, INTU, ITGA5, ITPK1, JADE1, KLF11, KLRC1, KLRC2, KLRC4, LAD1, LEPROTL1, LGALSL, LIPG,
LLPH, LOXL4, LRIG2, LRP4, MAD2L2, MAFB, MCM4, MCOLN1, MKNK2, MLH3, MREG, MRM2, MRPS2, MSANTD4, MTRR, NAA40, NAMPT, NARF, NDUFC2, NDUFC2-KCTD14, NDUFV2, NECTIN1, NEK4, NHLRC2, NOS3,
NPAS2, NR1D1, NR1D2, NSMCE3, NT5M, PCSK4, PCYT2, PDGFC, PER1, PER2, PER3, PGAP1, PISD, PLAT, PLEKHG3, PLXNB1, PMAIP1, PNPLA2, POR, PPARD, PPARGC1B, PPP1R3C, PRKN, PROX1, PTCH1,
QSOX2, RAPGEF1, RASIP1, RBM47, RFXANK, RHBDD2, RNF186, RNF39, RUFY2, SERPINE1, SERTAD2, SLC16A1, SLC16A6, SLC25A3, SLC25A45, SLC30A10, SLC34A2, SLC45A3, SMO, SOX7, SPON2, STON2, STRA6LP, STUB1, SYDE2,
SYNE3, TANK, TBC1D10A, TEF, TNS2, TOB2, TRIOBP, TUBB2A, TUBB2B, TUBE1, TUBGCP6, TXNIP, TYW2, USP2, USP38, WDR19, WEE1, XTBD1, ZBED5, ZBTB5, ZNF385B, ZNF609

Study: GSE123657
